Organism: Homo sapiens
Source: Harmonizome dataset Tahoe Therapeutics Tahoe 100M Perturbation Atlas
Set type: drug perturbation
Association: gene-drug perturbation associations by differential expression of gene following drug perturbation
Measurement: gene expression by RNA-seq

Increased expression (100):
- RPS12 (ribosomal protein S12)
- RPL3 (ribosomal protein L3)
- EEF2 (eukaryotic translation elongation factor 2)
- DSPP (dentin sialophosphoprotein)
- HSP90AB1 (heat shock protein 90 alpha family class B member 1)
- SRRM2 (serine/arginine repetitive matrix 2)
- MUC13 (mucin 13, cell surface associated)
- B2M (beta-2-microglobulin)
- RPL23 (ribosomal protein L23)
- SOX9 (SRY-box transcription factor 9)
- LGR4 (leucine rich repeat containing G protein-coupled receptor 4)
- LURAP1L (leucine rich adaptor protein 1 like)
- NFAT5 (nuclear factor of activated T cells 5)
- DST (dystonin)
- TPM3 (tropomyosin 3)
- RACK1 (receptor for activated C kinase 1)
- ETS2 (ETS proto-oncogene 2, transcription factor)
- RPS8 (ribosomal protein S8)
- HNRNPH1 (heterogeneous nuclear ribonucleoprotein H1)
- CACNB2 (calcium voltage-gated channel auxiliary subunit beta 2)
- LOC102724023 (glutamine amidotransferase class 1 domain containing 3B)
- RPS27 (ribosomal protein S27)
- EIF4G1 (eukaryotic translation initiation factor 4 gamma 1)
- RPS3 (ribosomal protein S3)
- MUC6 (mucin 6, oligomeric mucus/gel-forming (gene/pseudogene))
- YWHAH (tyrosine 3-monooxygenase/tryptophan 5-monooxygenase activation protein eta)
- TPI1 (triosephosphate isomerase 1)
- RPS19 (ribosomal protein S19)
- EEF1G (eukaryotic translation elongation factor 1 gamma)
- FLNA (filamin A)
- FOXP1 (forkhead box P1)
- RPS26 (ribosomal protein S26)
- PPP1R15A (protein phosphatase 1 regulatory subunit 15A)
- CENPF (centromere protein F)
- RPL37A (ribosomal protein L37a)
- AKAP12 (A-kinase anchoring protein 12)
- MYH14 (myosin heavy chain 14)
- USP54 (ubiquitin specific peptidase 54)
- FN1 (fibronectin 1)
- GOLGB1 (golgin B1)
- SFPQ (splicing factor proline and glutamine rich)
- RPL21 (ribosomal protein L21)
- VIM (vimentin)
- FTL (ferritin light chain)
- VEGFA (vascular endothelial growth factor A)
- SDHA (succinate dehydrogenase complex flavoprotein subunit A)
- APLP2 (amyloid beta precursor like protein 2)
- GOLIM4 (golgi integral membrane protein 4)
- SMC1A (structural maintenance of chromosomes 1A)
- SRSF11 (serine and arginine rich splicing factor 11)
- TMF1 (TATA element modulatory factor 1)
- WWOX (WW domain containing oxidoreductase)
- IGFBP3 (insulin like growth factor binding protein 3)
- HSPA8 (heat shock protein family A (Hsp70) member 8)
- WNK1 (WNK lysine deficient protein kinase 1)
- KTN1 (kinectin 1)
- PDCD4 (programmed cell death 4)
- SET (SET nuclear proto-oncogene)
- SHROOM3 (shroom family member 3)
- JUN (Jun proto-oncogene, AP-1 transcription factor subunit)
- HSP90AA1 (heat shock protein 90 alpha family class A member 1)
- PPP1R12A (protein phosphatase 1 regulatory subunit 12A)
- SYNE2 (spectrin repeat containing nuclear envelope protein 2)
- SLK (STE20 like kinase)
- PCM1 (pericentriolar material 1)
- RPL7 (ribosomal protein L7)
- DUSP16 (dual specificity phosphatase 16)
- ENO2 (enolase 2)
- NPM1 (nucleophosmin 1)
- RAMP1 (receptor activity modifying protein 1)
- HYOU1 (hypoxia up-regulated 1)
- XPC (XPC complex subunit, DNA damage recognition and repair factor)
- UGT2B15 (UDP glucuronosyltransferase family 2 member B15)
- HNRNPUL2 (heterogeneous nuclear ribonucleoprotein U like 2)
- ELF3 (E74 like ETS transcription factor 3)
- FOSL2 (FOS like 2, AP-1 transcription factor subunit)
- YBX1 (Y-box binding protein 1)
- RPS17 (ribosomal protein S17)
- EIF3A (eukaryotic translation initiation factor 3 subunit A)
- CLCN3 (Cl-/H+ antiporter 3)
- PCBP2 (poly(rC) binding protein 2)
- CDK5RAP3 (CDK5 regulatory subunit associated protein 3)
- CCT7 (chaperonin containing TCP1 subunit 7)
- IFI27 (interferon alpha inducible protein 27)
- ANKH (ANKH inorganic pyrophosphate transport regulator)
- VAV3 (vav guanine nucleotide exchange factor 3)
- AP3D1 (adaptor related protein complex 3 subunit delta 1)
- COX6C (cytochrome c oxidase subunit 6C)
- KMT2D (lysine methyltransferase 2D)
- SUPT5H (SPT5 homolog, DSIF elongation factor subunit)
- LGR5 (leucine rich repeat containing G protein-coupled receptor 5)
- STK38L (serine/threonine kinase 38 like)
- MT2A (metallothionein 2A)
- RPL36 (ribosomal protein L36)
- NEDD4L (NEDD4 like E3 ubiquitin protein ligase)
- MAP3K20 (mitogen-activated protein kinase kinase kinase 20)
- NUB1 (negative regulator of ubiquitin like proteins 1)
- ASPM (assembly factor for spindle microtubules)
- THBS1 (thrombospondin 1)
- ATP2B4 (ATPase plasma membrane Ca2+ transporting 4)

Decreased expression (100):
- GAPDH (glyceraldehyde-3-phosphate dehydrogenase)
- CD55 (CD55 molecule (Cromer blood group))
- ANXA2 (annexin A2)
- TPT1 (tumor protein, translationally-controlled 1)
- TMSB10 (thymosin beta 10)
- ATP1B1 (ATPase Na+/K+ transporting subunit beta 1)
- NPSR1 (neuropeptide S receptor 1)
- HSPA5 (heat shock protein family A (Hsp70) member 5)
- SLC7A11 (solute carrier family 7 member 11)
- ANTXR2 (ANTXR cell adhesion molecule 2)
- GMDS (GDP-mannose 4,6-dehydratase)
- MYO1E (myosin IE)
- GPRC5A (G protein-coupled receptor class C group 5 member A)
- FLNB (filamin B)
- CEMIP (cell migration inducing hyaluronidase 1)
- GREB1L (GREB1 like retinoic acid receptor coactivator)
- PIGR (polymeric immunoglobulin receptor)
- AGAP1 (ArfGAP with GTPase domain, ankyrin repeat and PH domain 1)
- FAT1 (FAT atypical cadherin 1)
- LMO7 (LIM domain 7)
- ASPH (aspartate beta-hydroxylase)
- APBB2 (amyloid beta precursor protein binding family B member 2)
- KRT18 (keratin 18)
- KRT8 (keratin 8)
- CADPS (calcium dependent secretion activator)
- ONECUT3 (one cut homeobox 3)
- H1-0 (H1.0 linker histone)
- S100A6 (S100 calcium binding protein A6)
- TXNIP (thioredoxin interacting protein)
- TNS4 (tensin 4)
- PTMA (prothymosin alpha)
- NALF1 (NALCN channel auxiliary factor 1)
- ITGA6 (integrin subunit alpha 6)
- NDRG1 (N-myc downstream regulated 1)
- LRRFIP1 (LRR binding FLII interacting protein 1)
- PATJ (PATJ crumbs cell polarity complex component)
- AHNAK (AHNAK nucleoprotein)
- VCL (vinculin)
- SMYD3 (SET and MYND domain containing 3)
- PPARG (peroxisome proliferator activated receptor gamma)
- RPS24 (ribosomal protein S24)
- PRELID2 (PRELI domain containing 2)
- TPM4 (tropomyosin 4)
- GRB10 (growth factor receptor bound protein 10)
- ACTG1 (actin gamma 1)
- MACF1 (microtubule actin crosslinking factor 1)
- RPLP0 (ribosomal protein lateral stalk subunit P0)
- PHLDA1 (pleckstrin homology like domain family A member 1)
- NFIA (nuclear factor I A)
- USP53 (ubiquitin specific peptidase 53)
- PTPRK (protein tyrosine phosphatase receptor type K)
- FERMT1 (FERM domain containing kindlin 1)
- GRIN2B (glutamate ionotropic receptor NMDA type subunit 2B)
- CANX (calnexin)
- ITGA2 (integrin subunit alpha 2)
- PPP2R2A (protein phosphatase 2 regulatory subunit Balpha)
- CCNY (cyclin Y)
- LDHA (lactate dehydrogenase A)
- IER3 (immediate early response 3)
- RAB10 (RAB10, member RAS oncogene family)
- CCSER1 (coiled-coil serine rich protein 1)
- FHIT (fragile histidine triad diadenosine triphosphatase)
- ARHGAP5 (Rho GTPase activating protein 5)
- FBXO11 (F-box protein 11)
- SBF2 (SET binding factor 2)
- ANKRD17 (ankyrin repeat domain 17)
- LPP (LIM domain containing preferred translocation partner in lipoma)
- FBXW7 (F-box and WD repeat domain containing 7)
- JMJD1C (jumonji domain containing 1C)
- MAML2 (mastermind like transcriptional coactivator 2)
- SNX9 (sorting nexin 9)
- PGK1 (phosphoglycerate kinase 1)
- RAP1B (RAP1B, member of RAS oncogene family)
- GPHN (gephyrin)
- NCOR1 (nuclear receptor corepressor 1)
- BAZ2B (bromodomain adjacent to zinc finger domain 2B)
- AGR2 (anterior gradient 2, protein disulphide isomerase family member)
- LAMA4 (laminin subunit alpha 4)
- GBE1 (1,4-alpha-glucan branching enzyme 1)
- TNFRSF10B (TNF receptor superfamily member 10b)
- DENND1A (DENN domain containing 1A)
- PKP2 (plakophilin 2)
- RREB1 (ras responsive element binding protein 1)
- BIRC6 (baculoviral IAP repeat containing 6)
- LRCH1 (leucine rich repeats and calponin homology domain containing 1)
- PRSS3 (serine protease 3)
- IARS1 (isoleucyl-tRNA synthetase 1)
- SLC35F3 (solute carrier family 35 member F3)
- MED13L (mediator complex subunit 13L)
- MAML3 (mastermind like transcriptional coactivator 3)
- PSD3 (pleckstrin and Sec7 domain containing 3)
- DLGAP1 (DLG associated protein 1)
- RAB1A (RAB1A, member RAS oncogene family)
- S100A10 (S100 calcium binding protein A10)
- SLC38A2 (solute carrier family 38 member 2)
- PABPC1 (poly(A) binding protein cytoplasmic 1)
- RBPJ (recombination signal binding protein for immunoglobulin kappa J region)
- RPL35A (ribosomal protein L35a)
- BACE2 (beta-secretase 2)
- SH3D19 (SH3 domain containing 19)

Gene list: BI-3406_LS 180
BI-3406 perturbation in LS 180 cell line (Tahoe Therapeutics)
